Organism: Homo sapiens
Source: Enrichr library LINCS L1000 Chem Pert
Set type: genes differentially expressed after treatment with a drug or compound
Resource: https://clue.io/

Up-regulated or higher (106):
- MYO5C (myosin VC)
- KRT19 (keratin 19)
- PNRC1 (proline rich nuclear receptor coactivator 1)
- VCAN (versican)
- RGCC (regulator of cell cycle)
- RGS1 (regulator of G protein signaling 1)
- ID2 (inhibitor of DNA binding 2)
- SH3BGRL (SH3 domain binding glutamate rich protein like)
- CYP4B1 (cytochrome P450 family 4 subfamily B member 1)
- GUSBP3 (GUSB pseudogene 3)
- MEF2C (myocyte enhancer factor 2C)
- YPEL5 (yippee like 5)
- LGALS3BP (galectin 3 binding protein)
- KYNU (kynureninase)
- IFITM1 (interferon induced transmembrane protein 1)
- ALDH5A1 (aldehyde dehydrogenase 5 family member A1)
- ORAI3 (ORAI calcium release-activated calcium modulator 3)
- CRABP2 (cellular retinoic acid binding protein 2)
- NFIL3 (nuclear factor, interleukin 3 regulated)
- CSTA (cystatin A)
- MAN1A1 (mannosidase alpha class 1A member 1)
- SYNE2 (spectrin repeat containing nuclear envelope protein 2)
- TNFSF10 (TNF superfamily member 10)
- LYZ (lysozyme)
- CTSD (cathepsin D)
- PLCB1 (phospholipase C beta 1)
- IDH2 (isocitrate dehydrogenase (NADP(+)) 2)
- BTG1 (BTG anti-proliferation factor 1)
- CLDN7 (claudin 7)
- ANXA4 (annexin A4)
- PDZK1IP1 (PDZK1 interacting protein 1)
- CLDN10 (claudin 10)
- SYBU (syntabulin)
- SLC6A8 (solute carrier family 6 member 8)
- STS (steroid sulfatase)
- CFB (complement factor B)
- S100A7 (S100 calcium binding protein A7)
- ANXA9 (annexin A9)
- TSC22D3 (TSC22 domain family member 3)
- S100A4 (S100 calcium binding protein A4)
- ALDH2 (aldehyde dehydrogenase 2 family member)
- SELENBP1 (selenium binding protein 1)
- PEX11A (peroxisomal biogenesis factor 11 alpha)
- S100A9 (S100 calcium binding protein A9)
- SLC1A1 (solute carrier family 1 member 1)
- SCNN1A (sodium channel epithelial 1 subunit alpha)
- C1RL (complement C1r subcomponent like)
- DCN (decorin)
- PLEKHB1 (pleckstrin homology domain containing B1)
- ZNF91 (zinc finger protein 91)
- SULT1A1 (sulfotransferase family 1A member 1)
- KLHL24 (kelch like family member 24)
- IFI44L (interferon induced protein 44 like)
- NEAT1 (nuclear paraspeckle assembly transcript 1)
- RAB9A (RAB9A, member RAS oncogene family)
- MUC1 (mucin 1, cell surface associated)
- S100A14 (S100 calcium binding protein A14)
- XIST (X inactive specific transcript)
- MXI1 (MAX interactor 1, dimerization protein)
- IGL (immunoglobulin lambda locus)
- TRIM22 (tripartite motif containing 22)
- TMEM135 (transmembrane protein 135)
- CFD (complement factor D)
- SELENOP (selenoprotein P)
- ZFAND5 (zinc finger AN1-type containing 5)
- PCMTD2 (protein-L-isoaspartate (D-aspartate) O-methyltransferase domain containing 2)
- GPM6B (glycoprotein M6B)
- PPL (periplakin)
- NEBL (nebulette)
- RAB25 (RAB25, member RAS oncogene family)
- AQP3 (aquaporin 3 (Gill blood group))
- CYFIP2 (cytoplasmic FMR1 interacting protein 2)
- KMO (kynurenine 3-monooxygenase)
- ADD3 (adducin 3)
- PTPN13 (protein tyrosine phosphatase non-receptor type 13)
- IFI27 (interferon alpha inducible protein 27)
- RASSF2 (Ras association domain family member 2)
- GPNMB (glycoprotein nmb)
- MAGEA3 (MAGE family member A3)
- FRY (FRY microtubule binding protein)
- CD74 (CD74 molecule)
- HPGD (15-hydroxyprostaglandin dehydrogenase)
- TMEM45A (transmembrane protein 45A)
- PER1 (period circadian regulator 1)
- PROM1 (prominin 1)
- FOXO4 (forkhead box O4)
- QPRT (quinolinate phosphoribosyltransferase)
- FAM13A (family with sequence similarity 13 member A)
- SPTSSA (serine palmitoyltransferase small subunit A)
- GOLGA8A (golgin A8 family member A)
- MINDY1 (MINDY lysine 48 deubiquitinase 1)
- TMT1A (thiol methyltransferase 1A)
- CAPN1 (calpain 1)
- EGFL6 (EGF like domain multiple 6)
- WFDC2 (WAP four-disulfide core domain 2)
- HERC6 (HECT and RLD domain containing E3 ubiquitin protein ligase family member 6)
- PAM (peptidylglycine alpha-amidating monooxygenase)
- EFNA1 (ephrin A1)
- ISG15 (ISG15 ubiquitin like modifier)
- PBXIP1 (PBX homeobox interacting protein 1)
- PRR15L (proline rich 15 like)
- SLC2A3 (solute carrier family 2 member 3)
- OBSL1 (obscurin like cytoskeletal adaptor 1)
- CELF2 (CUGBP Elav-like family member 2)
- DEFB1 (defensin beta 1)
- SLPI (secretory leukocyte peptidase inhibitor)

Down-regulated or lower (80):
PLAU, ACTN1, PARP2, RPL38, SERPINE2, MAP4K4, CEP55, TMEM158, SUV39H1, CENPA, DLGAP5, SNRPB, CDC42EP3, PLAT, DKK1, UAP1, CCNA2, FST, CCNB1, SPHK1, ALDH1A3, SDC2, EZH2, TNC, CDC42,
ECI2, LAMA3, ETV5, DUSP7, POLE2, FOSL1, CDC25A, CXCL8, CAVIN1, CDKN3, CXCL1, PHLDA2, PBK, ACTB, WWTR1, TACC3, CSE1L, SLC20A1, PTTG1, CDCA3, HMGA2, NIBAN1, G0S2, THBS1, CCND1,
SERPINE1, STMN1, LCP1, CCN1, IFRD2, CENPU, BIRC5, GNA11, LGALS1, KIF20A, PLK1, TUBB6, UBE2S, CDCA4, SNAI2, MELK, SPATS2L, ADRB2, PTX3, HBEGF, GLIPR1, FSTL1, GCLM, DRAP1, NPY,
ATP1B1, SOX9, SPRY2, RPL37A, UPP1

Gene set: LJP005 MCF10A 24H-dasatinib-3.33
